NENF
Homo sapiens, CM4AI KOLF21J CRISPRi Gene Perturbation Atlas, Harmonizome

Up-regulated genes (247):
TMEM176B, CCT5, HOXC13, C15orf62, UBE2D4, APOBEC3H, C5orf58, EDAR, CCDC154, TMEM18, ZNG1C, HSD11B2, ANGPT1, MTTP, ZNF644, CLEC4A, ZNF629, PSMD10, OSTN, CAPN8, NEU4, KRT15, PPP1R3G, RTN4RL1, ADGRA2,
TMEM217, KCNJ9, MS4A13, ERC1, DMRTC1B, TNFSF4, TEX26, IL17B, BTC, TTC22, ELAVL4, STEAP4, MYLK2, WASHC3, IGFL3, SDR16C5, MGA, EMILIN1, GARIN1A, GSTM5, ZC3H11B, PTGER2, LMX1B, SGMS2, ATP1A4,
A1CF, TINAG, TTC16, CLTB, MGAT5B, LRTM3, CSTL1, TUBB1, BDKRB2, ZNF547, FSHR, DNAJC5B, MAGEB17, MISP3, H2BC14, ERVFRD-1, C1orf185, PRCD, RNASE11, CKMT2, FRMD5, CLCNKB, RBFA, RGPD4, STMND1,
NUTM2G, PCDHGA12, GOLGA8K, VTCN1, VSTM1, PLAAT2, PRTN3, SALL2, MARCHF7, SPDYE2, LOC124904542, COL8A2, KIAA1755, SLC16A11, GPR137C, APOH, ARHGEF15, SPATA31G1, MINK1, EIF4EBP2, TRIM7, SPRR2F, MSL3, CLDN15, RAET1E,
ISL1, VAMP1, PPEF2, SAG, DAW1, SCIN, TPCN2, C3orf85, OR2AT4, GPC1, MAP1A, TEX35, TRIM55, LEP, FCGR3B, NCKAP1L, NOTUM, GML, CAPN5, GARIN5A, SPHKAP, SAA1, RGS4, TMEM225B, BHLHE40,
PCDHAC1, CCDC175, C22orf42, CNNM3, SPMIP2, IL17REL, TMEM271, LGALS14, ALOXE3, PRRT4, DERPC, NXPE4, NTF4, FNDC9, HES7, RNF112, POTEF, PTPRC, KCNE4, SOX4, CASQ2, IL6R, PARD3, MTREX, ADD2,
BHMT2, LGALSL, MS4A5, GATA2, NFAM1, DCC, EDN3, NPHS2, TMIGD2, LZTFL1, LOC122539214, SYT15, FCRLB, AIPL1, BOLA2, KLK4, TLE6, DNASE2B, CCDC66, LST1, TAFA3, ULK1, PNLDC1, EBF2, CCR9,
RAD51AP2, CTSS, AKAP3, TNFRSF18, LAMP3, LCT, ATP2B3, PHLPP2, ZCCHC12, MTERF4, ASB4, ADAT1, MFSD6, GLOD5, CATSPERD, TXN2, TMEM179, NCMAP, FAM43A, GAD2, KCNH5, TMEM72, LILRB3, NPAS4, FAM9C,
FOXN4, DCAF1, ALG10B, OSR2, KLRK1, RASL10A, SSC5D, ADAM20, SMIM17, CATSPER3, CYP1B1, TAS2R19, FKBP1C, KLHDC8B, ABCA6, DES, BMP5, SERPINB3, LRIT2, BLACAT1, IL18R1, SELP, HTR4, DPM1, IRX2,
IL10RB, BTG4, OPTC, SLC71A1, C6orf58, MYO1A, FAM90A24, KLK7, REPIN1, AANAT, P2RY13, EMP1, SRL, PRSS38, TEX10, OPRM1, BRPF3, SAP30BP, GALNT12, NFX1, AWAT1, KCNN3
